# Azathioprine-20 mg/kg in Corn Oil-Rat-Kidney-0.25d

Organism: Rattus norvegicus
Source: Enrichr library DrugMatrix
Set type: genes differentially expressed in rat or human cells and tissues after a compound
Resource: https://ntp.niehs.nih.gov/drugmatrix/

Up-regulated or higher (326):
Dpm2 Psmd12 Sars1 Mrpl16 Herpud1 Sar1b Ppp4r3a Numa1 Tmem256 Ndufb11 Lage3 Ldha Nubp1 Mrps24 Nudt14 Use1 Aldh16a1 Sctr Lrrc42 Tmem205 Ppa1 Prodh2 Prss8 Grhpr Pdcd6ip
C1qc Cops9 Mgat3 Amfr Clk4 Alpk3 Acsl4 Itpa Ciao2a Cyb5a Ttc1 Glyatl2 Pola2 Tarbp2 Smad5 St3gal6 Ttc13 Yrdc Ssna1 Tacr1 Hmga2 RGD1565157 Faap24 Depp1 Crb3
Macrod1 Tmlhe Nptxr Akt2 Zfand6 Rheb Polr1h Babam2 Npc2 Tnfsf12 Cmbl Dpys Lamtor2 Rps20 Cdk1 Tbca Psmd6 Uqcc2 Slc22a18 Mrps33 Pfdn5 Dus1l Fmc1 S100a1 Epb41l5
Shmt2 Gsta2 Echdc1 Atp6ap2 Mpnd Mecp2 Dnajc15 Msrb1 Selenof Psma6 Pitpnb Tnf Lamp1 Dmac1 Usp2 Adora3 Hspa8 Fbln5 Gbe1 Cib1 Khk Cox7a2l Bdh2 Wfdc2 Slc22a12
Cdc50a Rps6 Mrpl17 Tst Cdk20 Slc2a5 Cp Yipf1 Dctpp1 Ctla2a Pigu Gpx8 Eif2s1 Dram2 Fam98a Sccpdh Fuom Nedd8 Coq7 H1f0 Cln6 Mrps7 Idh3g Slc22a2 Naxe
Cox19 Pmp22 Tnc Tsku Rbis Psmb10 Cox14 Capn15 Fgf9 Eif4a1 Psmc2 Macroh2a1 Inmt Aif1 Gstp1 Mtarc2 Tent4b Bsg Mrpl53 Rhoc Ugdh Cebpd Luc7l2 Rin2 Taf11
Rps3a C5h1orf210 Snn Odc1 Higd2a Hrg Tuba1b Ppie Pklr Rab11a Pbld1 Txn1 Pabir1 Mcrip2 Cox7b Mmp2 Ibsp Sparc Gprc5c Pfdn1 Actl6a LOC100912041 Trappc6a Tprg1l Tyrobp
Sod1 Ywhah Gldc Nipsnap1 Scn4a Dao Washc3 C1h11orf58 Urod LOC103690178 Smagp Sft2d1 Dcn Cpeb4 Tmed7 Eln Gsta3 Hikeshi Haao Polr2g Rpl23 Ltap1 Rai14 Erp29 Timm13
Fxyd2 Ankrd37 Slc25a33 Entpd4 Mrps25 Atp6v1h Scoc Acadvl Glod5 LOC302085 Mrpl15 Asxl1 Atp6v0e2 Psma4 Cdo1 Vps29 Sertad1 Hbs1l Fcgrt Slc17a5 Prdx2 Mrpl28 Rpl32 Pip4p1 Slc29a3
Atp6v0b Klc4 Papss1 Hoga1 Tmem223 Tmem147 Vps25 Emcn Ypel3 Isyna1 Guk1 Psmd13 Cmc1 S100a4 Rpl6 Txndc15 Lrpap1 Laptm4b Bckdhb Tbpl1 Grpel1 Kifc1 Txndc12 Dusp2 Nlgn2
Rpl35a Kgd4 Sms Bola1 Ephx2 Txnip Psme1 Cops4 Zfp746 Septin4 Psmb7 Tpd52l2 Atp5mc2 Slc6a18 Gadd45gip1 Mtmr11 Churc1 Pcolce Tmem50a Banf1 RGD1564906 Apoa1 Rarres2 Tff3 Popdc2
Dapk1 Rrp7a Ppp1r1a Gnmt Rps17 Mat2b Cope Flna Cndp1 Per1 Ndufa5 Lamtor1 Kcna2 Anxa1 Cisd1 Dusp11 Psmb3 Rps15 Itm2c Cxcl12 Samm50 Mrps5 Iah1 Psph Prpsap2
Rnls Fbxo9 Crym Paxx Sub1 Tspan8 Defb1 Inhbe Mrpl9 Tmem14c Rps10 S100a16 Spns1 Trir Farsb Chchd4 Nat8f3 Gss Acsm2 Ndufb8 Ran C18h18orf32 Pecr Acadl Stmp1
Pnpt1

Down-regulated or lower (274):
Aadat, Abi1, Acaa2, Acadm, Acox1, Acss2, Actr10, Acy1, Acyp1, Adh1c, Adi1, Adss2, Auh, Agtrap, Akr1a1, Aldh6a1, Anapc5, Ankrd13c, Anpep, Apcs, Apoo, Araf, Arf4, Arl8b, Atp2b1,
Atp5f1a, Atp5f1c, Atp5mc1, Atp5mc3, Atp5mf, Atp5po, Atp6v1a, Bex3, Bkgd, Bzw2, C13h1orf115, C17h6orf62-ps1, C7h8orf82, Canx, Cbs, Ccdc47, Cd63, Cd74, Ces1c, Cfl1, Chchd3, Chd1l, Chpt1, Clp1, Clta,
Cltc, Cltrn, Cmpk1, Cnn3, Coa5, Col4a5, Comt, Cpt1a, Crat, Creg1, Cryab, Cryz, Cs, Csrp1, Cstb, Ctbp1, Cth, Cxxc5, Cycs, Cyp2e1, Dcxr, Ddx6, Decr1, Dgkg, Dhtkd1,
Dstn, Dusp7, Dyrk2, Eci3, Egf, Ehd1, Eif5b-ps1, Epcam, Esd, Etfb, Ethe1, Fahd2a, Fam111a, Fam120a, Fbp1, Fbxw5, Fmo1, Fmo3, Folr1, Fth1, Fyttd1, G0s2, G6pc1, Gabarap, Gatm,
Gclc, Gclm, Gdi2, Ggh, Gk, Glb1, Glul, Gpx3, Grn, Hadh, Hao2, Hibadh, Hmgb1, Hmgn1, Hnrnpf, Hnrnpk, Hnrnpm, Hp1bp3, Hsbp1, Hspa5, Hspe1, Id2, Igfbp3, Igfbp5, Il33,
Immt, Irf2bpl, Itgb1, Kank1, Kat5, Kctd6, Kiaa1191, Kmo, Krt7, Lamp2, Lamtor3, Ldhb, Lhpp, LOC120102456, LOC690109, Lrp2, Lyplal1, Mdh2, Mgp, Mgst1, Mpp1, Mrfap1, Mrpl43, Mrps35, Mxd4,
Myh9, Ndfip1, Ndrg1, Ndufa3, Nit1, Nme2, Nnt, Npm1, Nrep, Nt5e, P4hb, Pacc1, Pacsin2, Pah, Palm2akap2, Pcbp1, Pcca, Pck1, Pdia3, Pdk2, Perp, Pex13, Pgcka1, Pgk1, Pgrmc1,
Plekhb2, Plpbp, Podxl, Pon2, Ppfibp1, Prph, Prr13, Psat1, Psmd2, Ptcd3, Ptpn11, Pts, Pttg1ip, Pxmp2, Pxmp4, Rab5if, Rab6a, Rad23b, Rbbp7, Rbm22, Rbm39, Rbm8a, Rbp1, Rbpms2, Ren,
Rere, Retsat, Rfk, Rida, Rnasek, Rnf10, Rnf5, Rpl10, Rpl39, Rps8, Rpsa, Sdcbp, Sdhd, Secisbp2l, Selenop, Sephs2, Serp1, Sft2d2, Skic8, Slc25a10, Slc25a3, Slc25a30, Slc27a2, Slc30a9, Slc38a2,
Slc3a1, Slc4a4, Slc6a8, Sltm, Smtnl2, Snw1, Snx3, Sod2, Son, Sorbs1, Sostdc1, Spp1, Spp2, Sptbn1, Srsf5, Stard7, Sult1c2a, Sumo3, Sypl1, Tceal8, Tgm2, Thada, Thtpa, Tmbim6, Tmed2,
Tmem150a, Tmem167b, Tmem176a, Tmem183a, Tollip, Tpt1, Tsen15, Uba2, Ugp2, Umod, Upb1, Uqcrc2, Uqcrh, Vdac2, Vdac3, Vegfa, Vrk3, Wdr83os, Wsb2, Xylb, Ybx1, Ybx3, Zc3h15-ps3, Zfp36l1
